# Niclosamide (olamine)_PANC-1

Organism: Homo sapiens
Source: Harmonizome dataset Tahoe Therapeutics Tahoe 100M Perturbation Atlas
Set type: drug perturbation
Association: gene-drug perturbation associations by differential expression of gene following drug perturbation
Measurement: gene expression by RNA-seq

Niclosamide (olamine) perturbation in PANC-1 cell line (Tahoe Therapeutics)

Increased expression (100):
- HSP90B1 (heat shock protein 90 beta family member 1)
- SUPT5H (SPT5 homolog, DSIF elongation factor subunit)
- FBL (fibrillarin rRNA 2'-O-methyltransferase)
- RPS16 (ribosomal protein S16)
- ZCCHC7 (zinc finger CCHC-type containing 7)
- HSP90AB1 (heat shock protein 90 alpha family class B member 1)
- PABPC1 (poly(A) binding protein cytoplasmic 1)
- P4HB (prolyl 4-hydroxylase subunit beta)
- GOLGA4 (golgin A4)
- FTH1 (ferritin heavy chain 1)
- HSPA5 (heat shock protein family A (Hsp70) member 5)
- EEF2 (eukaryotic translation elongation factor 2)
- CALR (calreticulin)
- UACA (uveal autoantigen with coiled-coil domains and ankyrin repeats)
- NPM1 (nucleophosmin 1)
- ZFP36 (ZFP36 zinc finger CCCH-type)
- AKT2 (AKT serine/threonine kinase 2)
- SPAG9 (sperm associated antigen 9)
- YBX1 (Y-box binding protein 1)
- QKI (QKI, KH domain containing RNA binding)
- PAF1 (PAF1 component of Paf1/RNA polymerase II complex)
- PDIA3 (protein disulfide isomerase family A member 3)
- UAP1 (UDP-N-acetylglucosamine pyrophosphorylase 1)
- BIRC6 (baculoviral IAP repeat containing 6)
- SUCO (SUN domain containing ossification factor)
- PDIA6 (protein disulfide isomerase family A member 6)
- PCBP2 (poly(rC) binding protein 2)
- SFTPA2 (surfactant protein A2)
- TAF1D (TATA-box binding protein associated factor, RNA polymerase I subunit D)
- FOSL1 (FOS like 1, AP-1 transcription factor subunit)
- MYH9 (myosin heavy chain 9)
- NFKBIA (NFKB inhibitor alpha)
- P4HA1 (prolyl 4-hydroxylase subunit alpha 1)
- KTN1 (kinectin 1)
- PLEC (plectin)
- CANX (calnexin)
- ADAM17 (ADAM metallopeptidase domain 17)
- KMT2A (lysine methyltransferase 2A)
- L1CAM (L1 cell adhesion molecule)
- NOP58 (NOP58 ribonucleoprotein)
- SMG1 (SMG1 nonsense mediated mRNA decay associated PI3K related kinase)
- RPL21 (ribosomal protein L21)
- XPO1 (exportin 1)
- SRP54 (signal recognition particle 54)
- TSC22D2 (TSC22 domain family member 2)
- EEPD1 (endonuclease/exonuclease/phosphatase family domain containing 1)
- HSPA9 (heat shock protein family A (Hsp70) member 9)
- FXR1 (FMR1 autosomal homolog 1)
- CAMTA1 (calmodulin binding transcription activator 1)
- ARID4B (AT-rich interaction domain 4B)
- GPRC5A (G protein-coupled receptor class C group 5 member A)
- HSPG2 (heparan sulfate proteoglycan 2)
- KMT2E (lysine methyltransferase 2E (inactive))
- BRD2 (bromodomain containing 2)
- USP3 (ubiquitin specific peptidase 3)
- YWHAQ (tyrosine 3-monooxygenase/tryptophan 5-monooxygenase activation protein theta)
- EPB41L2 (erythrocyte membrane protein band 4.1 like 2)
- SEPTIN9 (septin 9)
- ATP13A3 (ATPase 13A3)
- UPP1 (uridine phosphorylase 1)
- HM13 (histocompatibility minor 13)
- PDIA4 (protein disulfide isomerase family A member 4)
- HYOU1 (hypoxia up-regulated 1)
- DDIT4 (DNA damage inducible transcript 4)
- GFPT1 (glutamine--fructose-6-phosphate transaminase 1)
- MSN (moesin)
- ACBD3 (acyl-CoA binding domain containing 3)
- WDR43 (WD repeat domain 43)
- CTBP2 (C-terminal binding protein 2)
- TPM3 (tropomyosin 3)
- COG5 (component of oligomeric golgi complex 5)
- FMNL2 (formin like 2)
- ZFAND3 (zinc finger AN1-type containing 3)
- CCNL1 (cyclin L1)
- YAP1 (Yes1 associated transcriptional regulator)
- ITPR3 (inositol 1,4,5-trisphosphate receptor type 3)
- KDM2A (lysine demethylase 2A)
- TBC1D23 (TBC1 domain family member 23)
- ESYT2 (extended synaptotagmin 2)
- IBTK (inhibitor of Bruton tyrosine kinase)
- UGCG (UDP-glucose ceramide glucosyltransferase)
- KDM6A (lysine demethylase 6A)
- TRA2A (transformer 2 alpha homolog)
- TFG (trafficking from ER to golgi regulator)
- COPB1 (coat protein complex I subunit beta 1)
- FLNB (filamin B)
- TTC3 (tetratricopeptide repeat domain 3)
- TNIP1 (TNFAIP3 interacting protein 1)
- PSMC4 (proteasome 26S subunit, ATPase 4)
- UBR2 (ubiquitin protein ligase E3 component n-recognin 2)
- RAB6A (RAB6A, member RAS oncogene family)
- WASF2 (WASP family member 2)
- CHD1 (chromodomain helicase DNA binding protein 1)
- EEF1A1 (eukaryotic translation elongation factor 1 alpha 1)
- RBPJ (recombination signal binding protein for immunoglobulin kappa J region)
- RPS2 (ribosomal protein S2)
- NUS1 (NUS1 dehydrodolichyl diphosphate synthase subunit)
- DSTN (destrin, actin depolymerizing factor)
- RPS12 (ribosomal protein S12)
- EIF4G1 (eukaryotic translation initiation factor 4 gamma 1)

Decreased expression (100):
VCL, AKAP12, TM4SF1, GAPDH, PITPNC1, ERRFI1, VIM, WWTR1, CD44, ITGA2, IMMP2L, EXT1, SEMA4B, KCNMA1, ASPH, CARD18, THSD4, RPL35A, EGR1, SLC4A7, HMGA2, MACF1, TBC1D8, ACTN4, SPRED2,
TMSB10, ITGB1, OSMR, BMAL2, ZNF780B, SAMD4B, NT5E, SMYD3, PHF14, TFPI, JMJD1C, FHL2, FNDC3B, MYO1E, SDK1, ELL2, RIGI, KLF7, MCL1, TPT1, CSNK1A1, EIF4G3, GNB1, AHNAK, VMP1,
TPM1, RPS24, CD59, MSRB3, DDAH1, KCNQ5, ZBTB20, RAB7A, ZNF644, ACTG1, SMURF2, PRSS23, AHNAK2, ZC3H12B, NPAS2, NCEH1, ATG7, SLC38A2, RAP1B, ARB2A, ITGB5, SCD, PARP14, RAD51B, EFNA5,
RAB31, LPP, PLEKHG2, EPAS1, NF1, ZSWIM6, DNAH14, PRELID2, HDAC9, ANKRD11, DOCK1, ITGAV, MYL12A, SPIDR, UBASH3B, ODF2L, VPS13B, EHBP1, CTNND1, ANKRD12, EXOC4, IL13RA1, TRIO, PDLIM5, ZNF546
